Gene set: CPC019 A549 24H-BRD-K63368502-10.0
Species: Homo sapiens
Database: Enrichr library LINCS L1000 Chem Pert
Set type: genes differentially expressed after treatment with a drug or compound
Resource: https://clue.io/

Up-regulated or higher (101):
ABI2 ABR AGPAT1 AKAP13 ALX1 ANKRD12 ANXA2P2 APOE ARHGAP11A ARHGEF17 ARHGEF18 ARID4B ARSD ASRGL1 ATP1B1 ATP2B1 BACE2 BIRC3 BTF3P11 CAPRIN1 CCDC40 CCHCR1 CD24 CDH3 CFLAR
CHEK1 CISD1 CLCN7 COPS7B COPS8 CREBBP CREBZF CYP4A11 DCP1A DOCK6 DUSP3 DUT DYNLT3 EDEM1 FAM193B FFAR2 FOXN3 FRMPD1 FRZB GAPDH GAR1 GCLC GJB3 GRIN1 HTR2C
HTR5A HUNK HUS1 IGF1R IL22RA1 IMPDH1 INPP1 INPP4A ITPR1 KAT8 KLHL9 KRIT1 KRT31 LHCGR LSR MAP2K2 MAPKAPK5 MARS1 MEIS3P1 MICALL1 MRPS16 MTMR7 NAV2 NBR1 NCR3
NRCAM PIN1 PMP22 PNLIPRP2 POU5F1B PPP2R5D PREPL PRPF4 PTMA PYGL RAB4A RAI14 RARB RTN3 STMN1 SYNRG TANC2 TAX1BP1 TICAM1 TM4SF1 TMCO1 UBR7 XK ZNF329 ZNF492
ZNF768

Down-regulated or lower (37):
- ACO2 (aconitase 2)
- ADCK2 (aarF domain containing kinase 2)
- ADRB3 (adrenoceptor beta 3)
- AK2 (adenylate kinase 2)
- AKIRIN2-AS1
- AKR1A1 (aldo-keto reductase family 1 member A1)
- AKR1C1 (aldo-keto reductase family 1 member C1)
- ARF6 (ARF GTPase 6)
- ATP2B4 (ATPase plasma membrane Ca2+ transporting 4)
- ATRX (ATRX chromatin remodeler)
- BABAM2 (BRISC and BRCA1 A complex member 2)
- BHMT (betaine--homocysteine S-methyltransferase)
- BLK (BLK proto-oncogene, Src family tyrosine kinase)
- BUB1 (BUB1 mitotic checkpoint serine/threonine kinase)
- CACNA1I (calcium voltage-gated channel subunit alpha1 I)
- CBFA2T2 (CBFA2/RUNX1 partner transcriptional co-repressor 2)
- CCL19 (C-C motif chemokine ligand 19)
- CDH10 (cadherin 10)
- COL4A3 (collagen type IV alpha 3 chain)
- CRB1 (crumbs cell polarity complex component 1)
- DDX60 (DExD/H-box helicase 60)
- DHRS12 (dehydrogenase/reductase 12)
- EGF (epidermal growth factor)
- EIF1B (eukaryotic translation initiation factor 1B)
- EIF2B3 (eukaryotic translation initiation factor 2B subunit gamma)
- G3BP2 (G3BP stress granule assembly factor 2)
- GAS2 (growth arrest specific 2)
- GATA3 (GATA binding protein 3)
- GNL3L (G protein nucleolar 3 like)
- GPRASP3 (G protein-coupled receptor associated sorting protein family member 3)
- HCG4B (HLA complex group 4B)
- LOC100131510
- PDGFA (platelet derived growth factor subunit A)
- SNTB2 (syntrophin beta 2)
- TBC1D31 (TBC1 domain family member 31)
- VPS26C (VPS26 endosomal protein sorting factor C)
- ZNF862 (zinc finger protein 862)
